Organism: Homo sapiens
Source: Enrichr library LINCS L1000 Chem Pert Consensus Sigs
Set type: genes differentially expressed after treatment with a drug or compound
Resource: https://maayanlab.cloud/sigcom-lincs/#/Download

Up-regulated or higher (243):
A2M ACTG2 ADGRG2 ADH5 ADORA2B AHR AIMP1 ALDH1A2 AMIGO2 ANPEP AOC1 APOBEC3B APOBEC3G APOC1 ARG2 ARPP19 ATP6V1D BAG2 BANK1 BTG3 C1D CAMK1 CAMK2N1 CCDC59 CCL4
CD1C CD200 CD3D CD53 CD69 CD83 CD8A CD9 CDC20 CDKN2C CDKN3 CEACAM1 CGRRF1 CHN2 CLIC1 CNIH1 CNIH4 CNPY3 COL6A3 COMMD8 COPS4 COPS5 COX17 CPB1 CPE
CST1 CST7 CTSZ CXCL10 CXCL11 CXCL13 CXCL14 CXCL9 CYTIP DCK DENND1B DEPTOR DYNLT3 EAPP EBAG9 EEF1E1 EGR2 EGR3 EIF4E ELOC ENOPH1 EPHB2 ERGIC2 EVI2A FADS2
FAM13A FAM162A FGL2 FKBP14 FKBP3 G0S2 GBP1 GDF15 GGH GMPR GNAS GNMT GOLT1B GPN3 GPNMB GPR65 GREB1 GREM1 HIGD1A HOMER2 HPRT1 HSPA8 IDO1 IFIT1 IFRD2
IGFBP5 ITGAE ITM2A LAMP5 LEF1 LPAR1 LPAR6 LRRC17 LXN LY6E LYRM4 MAB21L2 MAF MAGOHB MATN2 MDK MEA1 MED21 MEIS2 MMP12 MMP9 MPZL2 MREG MRPL13 MRPL15
MRPL22 MRPS10 MRPS28 MYLK NCAPD3 NEFH NELFE NELL2 NETO2 NPY NPY1R NR1H2 NRGN NVL ODC1 OTULINL PAGE4 PAK1IP1 PARM1 PCP4 PDCD10 PDGFC PDLIM3 PDLIM4 PEX2
PFDN4 PGAM1 PKM PLAT PLAU PLEK PLEKHA5 PLEKHF2 PLN POLE2 PPARG PPP2R3C PRAME PRKAR2B PRPF4 PSD3 PSMA2 PSMA3 PSMA4 PSMA6 PSMC6 PSMD10 PSMD6 PTGDS PTGER4
PTK2 PTN PTPRC PTPRO PTS RAMP1 RBP1 RCAN2 REG1B RGL1 RGS4 RLN1 RNF5 RPA3 RPF1 S100A4 SAMSN1 SAR1B SCG2 SCG5 SCML1 SDC2 SEC23A SELENOT SERPINB9
SERPINF1 SERPINI1 SMYD3 SPARCL1 SPTSSA SRP72 SST STK17A STRN3 STXBP6 TBC1D9 TFF3 TFPI2 TFPT TGFBI THAP12 TIMM17A TIMM9 TIMP3 TMED7 TMEM126B TMEM14A TMEM14B TMEM158 TMX1
TNC TPBG TRAPPC13 TRAPPC3 TRAPPC4 TRHDE TSPAN6 TXNDC9 TYROBP UBE2D3 UCHL3 VCAM1 VEGFA WASF1 YME1L1 ZFPM2 ZG16 ZNF468

Down-regulated or lower (243):
ABCC1, ABHD11, ABL1, ABLIM1, ACKR3, ACSL1, ADAM10, ADGRG6, AHCYL1, AHNAK, AKAP12, AKR1B10, AKR1C1, AKR1C3, AKR7A2, ALDH1A1, ANKRD10, ANO10, APBB2, APOD, AQP1, ARGLU1, ARHGAP29, ARHGEF2, ARHGEF7,
ARID5B, ASXL2, ATP5MC2, ATP5PD, AZGP1, AZU1, BGN, CASP10, CCNL1, CCNL2, CDIPT, CDK5RAP3, CDKN1A, CES1, CFD, CHPT1, CHST15, CLU, COG7, COL9A3, COPA, CPD, CPS1, CPT1A, CREB3L2,
CRIP1, CRISP3, CRYBG3, CSTA, CXCL5, CYBA, DALRD3, DAPK1, DDIT4, DDX42, DDX5, DEFB1, DEPP1, DHDDS, DMTF1, DNM1, DNMBP, DRAM1, DRC9, E2F2, EFHC1, EFNA1, EIF3A, EIF4B, EIF5A,
ELANE, ELF5, EPS8L2, EXOC7, F5, FAM117A, FBXW12, FGFR3, FMO2, FOXC1, FUBP1, GABRP, GAPDH, GAS6, GLA, GLDC, GOLGA8A, GOLGA8H, GSAP, GSTP1, HAL, HAUS2, HELLS, HIP1R, ID1,
IDE, IFT122, IL32, IMPDH2, IQCK, IRS2, JAG1, KAZN, KCTD12, KHDC4, KIF2C, KLF4, KLF6, KLF9, KMT5B, KRT14, KRT7, LTA4H, LTBP3, LUC7L3, MARCKS, MED13L, METRN, MGLL, MGP,
MID1, MMP7, MMS19, MST1, MT1E, MT1X, MYB, MYH10, MYOF, MZB1, NBPF10, NFKBIA, NHERF1, NOP53, NOTCH2, NOTCH2NLA, NPDC1, NPIPA1, NPIPB3, NSUN5, NUP85, OGA, OGT, OPHN1, PARN,
PBX1, PBX3, PCNA, PDCD4, PDCD6IP, PDXDC1, PDZK1IP1, PER1, PHIP, PILRB, PIM1, PIP, PLBD1, PMM2, PNISR, PPFIA1, PPL, PPP1R13L, PROM1, PRPSAP1, RAB11FIP1, RABEP2, RAD9A, RALGDS, RARRES1,
RASA4, RBM5, RELB, RND3, RPL10, RRAS2, RSRP1, S100A12, SCD5, SCGB1A1, SEC14L1, SEC16A, SERPINB2, SERPINB3, SERPINB7, SETD5, SH2B2, SIK1, SLC67A1, SLPI, SNRNP70, SOD2, SORBS3, SOX9, SPATA20,
SPINK2, SPSB3, SPTBN1, SRSF1, STX16, STXBP2, SULT1A1, SUN1, SYNE2, TACSTD2, TARBP1, TCFL5, TFAP2C, TM4SF1, TM9SF3, TMC5, TNFAIP2, TNFAIP3, TNFSF10, TNFSF13, TPD52, TSC22D3, TSPO, TUBB2A, TUFT1,
TXNIP, UBAP2, UPF3A, UQCRH, USP7, VNN1, VWA8, WDR19, WSB1, YY1AP1, ZBTB16, ZC3H12A, ZDHHC11, ZFP36L2, ZKSCAN1, ZNF160, ZNF638, ZNF721

Set: Anisodamine
